Organism: Homo sapiens
Source: Enrichr library LINCS L1000 Chem Pert
Set type: genes differentially expressed after treatment with a drug or compound
Resource: https://clue.io/

Up-regulated or higher (84):
AAGAB, AAK1, ADRA1A, AICDA, ANGEL2, ANKRD36BP2, APOE, ARHGAP33, ARHGAP35, ARID1A, ARL6IP1, ASAH1, ASMTL, ATP8B4, BABAM2, BBS4, BCL2, BHMT2, C11orf71, C5, CAB39, CCDC59, CD44, CEP104, CEP72,
CLASP2, CLEC7A, CYLD, CYP2A7P1, DBH, DICER1, DNTTIP2, DSG2, DTNA, EIF4B, ELAC2, EN1, ERG, FBXL12, FOXC2, GTF2E2, HAVCR1, HBB, HCG4B, HEMK1, HERC6, HESX1, HNF4G, HNRNPAB, HSP90B1,
HSPH1, IFNA2, IGHM, ITGA5, ITGA6, ITPK1, KLHL21, KLHL27, KRTAP9-9, MELK, NPRL3, OR10H2, PDE4DIP, PHGDH, PLSCR3, PRCP, PTK2B, PTPRF, SEC61A2, SLC35A1, TANC2, TCP10L3, TLCD3A, TRIB3, TWF2,
UTP14A, VCAM1, ZNF586, ZNF839, ZNF93, ZNHIT1, ZP2, ZPBP, ZRSR2

Down-regulated or lower (88):
ABCE1, ACAA2, ADAM17, ADAM28, AGPAT1, AKIRIN2-AS1, AKR1A1, AKR1C3, ALDH1A2, ALDOA, ANGPT2, API5, APMAP, APOC4, ARHGAP25, ARMC1, ASF1A, ASGR2, ATP2B2, ATP5PO, ATP6AP2, ATP6V1C1, BCL7A, CA4, CA5BP1,
CAPG, CCL18, CDC14B, CDKN2A, CEND1, CENPS, CEP97, CLDN18, COPS8, COPZ1, CPS1-IT1, CTSZ, DNASE2, EBF2, ECEL1, ENDOU, ENPP1, EYA2, FAM149B1, FCER2, FOXD2, FPGS, FZD7, GTF2I, HADH,
HCK, HDAC6, HFE, HLA-DRA, HOMER2, HSPG2, IFFO1, IL1R1, INF2, ING1, LOC100508797, LRRC15, MTERF3, MVB12B, NAV2, NPAS2, NPAT, NPHS1, NPHS2, OR10J1, PGRMC1, POLB, PPAT, PPID, PTPN13,
PUS7L, RPAP1, RRN3, SEC22B, SKP1, SLC5A6, SMARCA4, SMNDC1, SPAG7, STAT5B, TAF6, TCF7, TMEM230

Gene list: CPC006 TYKNU 6H-parthenolide-20.0
